Organism: Homo sapiens
Source: Enrichr library LINCS L1000 Chem Pert
Set type: genes differentially expressed after treatment with a drug or compound
Resource: https://clue.io/

Up-regulated or higher (102):
ARID5B, AAK1, HTR5A, TMEM230, NCR3, PRDX4, HLA-DRA, ARHGEF18, IER3IP1, ADH5, CDKN2D, C5, KNL1, ITGA8, NR4A3, APOA1, RAB27A, NRXN2, NOTCH1, RETREG2, APMAP, CLDN7, CARMIL1, GRM4, CERS4,
UTP25, GABBR2, LIMK1, HNRNPA3, CBFA2T2, NR2E3, DR1, DHRS12, HSPG2, BATF, RTN3, NPM1, CLEC16A, AURKA, CASP1, PRDX3, FERMT2, TBC1D1, IGFBP2, ENPP1, IL17RC, ETF1, LAMB4, INTS9, CSN1S1,
PREPL, FN1, CLCNKB, ATP6V0A1, AKR1C2, PTPRJ, EXT1, L1CAM, PDIA6, PTPN22, DICER1, NEU2, APEH, PVR, IGF2R, MNAT1, POU4F2, DTX2, CNOT4, INHBE, ANKRA2, NBR1, HUNK, CRTAP, DCAF11,
NPRL3, COCH, ZNF132, CDC14B, BMP3, GAR1, DLD, DSG2, HUS1, MRFAP1L1, COPZ1, ASAP3, TCFL5, MRM1, TMEM97, LLPH, NPY, WASHC3, ALDH18A1, TOR1A, UBQLN2, BMP8A, WFDC8, NRP1, IGFBP1,
ABI2, SLC26A1

Down-regulated or lower (52):
NUS1P3, ZNHIT3, ZYX, TNFRSF4, ADGRB3, DBP, ZSCAN16, AOAH, GPER1, GPATCH3, RECK, DNM1, CCL5, IGHM, ZNF787, EGFR, GATA3, CCL19, ACOT7, DDR2, STAT5B, ACHE, ABCC6, COG7, ZNF862,
ZZEF1, NGRN, CEP85, DENR, ATP6V0A4, DAXX, ZNF783, CD47, ESRRA, MAPKAPK2, ZNHIT2, BCAN, ASB1, CGREF1, H2BC5, CD84, ZNF79, GATA2, CNDP2, BRD4, BABAM2, TFDP1, ZSCAN12, HNF4A, FPGS,
OXCT1, CYP1A1

Gene set: CPC006 LOVO 6H-BRD-K28907958-11.1
